Organism: Homo sapiens
Source: Harmonizome dataset Tahoe Therapeutics Tahoe 100M Perturbation Atlas
Set type: drug perturbation
Association: gene-drug perturbation associations by differential expression of gene following drug perturbation
Measurement: gene expression by RNA-seq

Increased expression (100):
HSP90AA1, ZNF292, SPAG9, SNX14, HNRNPA2B1, NUP58, NAP1L1, YWHAZ, MYH9, NAV2, WAC, TRA2A, TNPO1, PRELID2, INSIG1, NDRG1, TRIO, COG5, NPM1, PDPK1, NAMPT, GBE1, HNRNPA1, SLC20A1, SLC2A3,
TXNRD1, SET, RAB6A, PYGL, PCBP2, UACA, ERO1A, PDE4D, FAM13A, PIKFYVE, HNRNPU, SEC23A, CAPRIN2, INSIG2, PKM, ASPH, KMT2E, NHSL1, RNF145, MATR3, ANKRD37, RPS12, ENO1, SREK1, CANX,
NBAS, OLA1, TOP2A, YAP1, UBE2O, TOP2B, P4HA1, TJP1, LCORL, PDE8A, NR1D2, CTNNB1, RSRC2, SYNCRIP, CENPF, STARD4, TENT2, DNER, TFG, MT2A, APLP2, UBQLN1, CHD1, ATP13A3, BHLHE40,
SETD5, ANLN, CUL4B, SCD, ITCH, NFAT5, MCL1, EXOC5, UBA6, HOOK2, PLOD2, RBM26, ESYT2, MORF4L2, HSPA9, RPL7, KIF5B, IFIT3, USP3, POFUT4, CEP250, ZNF638, PDS5B, CKAP5, XPO1

Decreased expression (100):
GAPDH, OSMR, SLC38A2, PHLDB2, HMGA2, TPT1, VCL, ZSWIM6, IGFBP3, PALM2AKAP2, ACTG1, SDC4, PNRC1, ETS1, ZC3HAV1, SAMD4A, ATM, LOC112694756, ABL2, NEDD4L, MACF1, CD55, NALCN, INTS6, AHNAK,
RNF213, NCEH1, MAPKAP1, SRGAP1, IL1RAP, DPYD, DST, VIM, NF1, ZBTB20, EXOC6B, ELL2, RANBP17, HLA-C, SVIL, EGR1, HDAC9, DLGAP4, SCAPER, BCAR3, MBNL1, PRH1, DOCK4, RIGI, STARD13,
SCLT1, CRIM1, TMSB10, SMYD3, EXT1, STXBP5, TAF1D, FMN1, BICD1, RBMS1, PSEN1, IMMP2L, PCED1B, TRPC1, ERC2, GNAS, PCNX4, FARS2, CMIP, MSRB3, CD44, LRCH3, PMEPA1, SIK2, TAS2R14,
GCC2, IGF2BP3, BTG1, TNRC18, AHI1, SLC25A37, NEDD4, SERPINE2, BPTF, NUFIP2, TM4SF1, POTEF, UBB, RAB31, SMURF2, GOLGB1, SDCCAG8, NABP1, SEMA3A, YIPF4, PHF14, SH3KBP1, MBD5, CWF19L2, FRS2

Gene set: Posaconazole_SW 1271
Posaconazole perturbation in SW 1271 cell line (Tahoe Therapeutics)
